Set: diphemanil metilsulfate-1912
Species: Homo sapiens
Database: Enrichr library Old CMAP
Set type: genes differentially expressed after treatment with a drug or compound
Resource: http://www.broadinstitute.org/cmap/

Up-regulated or higher (100):
EDN1, UGGT2, GDF9, SMARCD1, ARVCF, FSCN1, KRT17, MINDY3, CPE, KDM5A, RASSF7, WWP2, NXT2, MYL3, FASTK, RANBP10, ICAM1, USF2, NOTCH2, SMARCD3, CHST3, ASCC2, HIRIP3, MSL2, CEBPD,
PRDX2, ENOX2, ENTPD5, RIPOR1, SLC7A11, ATN1, ZFR, NUDT2, BMPR1A, USP2, VPS13D, AVPR1B, TLE1, SMG5, DNAJB9, HRH1, ITPR3, AKAP13, EZR, COPE, CNNM4, SUPT6H, RNF39, USE1, PTGDS,
GRAMD2B, TSC2, HOXC13, PSME3IP1, ZNF821, DUSP6, SMG9, LOC100293440, TULP3, LRRC40, WEE1, PPFIA3, TMSB15A, ACO2, NPAS2, DHRS2, DHTKD1, ARHGAP19, MAP3K5, AHDC1, LETM1, KRIT1, ID3, PPDPF, GATB,
RUSC2, FAM20B, IFT81, ITGA10, SGTA, KIFC3, EGLN2, SBF1, NEUROD4, HTATSF1, TK2, MYOC, ARHGAP11A, SMO, CCPG1, MAP2K2, ALDH2, PTDSS2, POLM, CCN3, SAFB2, UTRN, PPBP, ARHGEF40, HIBCH

Down-regulated or lower (100):
- NKRF (NFKB repressing factor)
- FAM53B (family with sequence similarity 53 member B)
- NAP1L4 (nucleosome assembly protein 1 like 4)
- MAPK3 (mitogen-activated protein kinase 3)
- C2orf42 (chromosome 2 open reading frame 42)
- CBR4 (carbonyl reductase 4)
- NPM3 (nucleophosmin/nucleoplasmin 3)
- FOXA1 (forkhead box A1)
- LIMS2 (LIM zinc finger domain containing 2)
- ALS2CL (ALS2 C-terminal like)
- PPL (periplakin)
- MANBA (mannosidase beta)
- BAHD1 (bromo adjacent homology domain containing 1)
- FLJ34077
- ZIM2 (zinc finger imprinted 2)
- TRIM21 (tripartite motif containing 21)
- JRKL (JRK like)
- SPSB1 (splA/ryanodine receptor domain and SOCS box containing 1)
- WDR13 (WD repeat domain 13)
- TRAPPC6A (trafficking protein particle complex subunit 6A)
- ARHGAP10 (Rho GTPase activating protein 10)
- MNS1 (meiosis specific nuclear structural 1)
- ZNF226 (zinc finger protein 226)
- RBMS3 (RNA binding motif single stranded interacting protein 3)
- PIGB (phosphatidylinositol glycan anchor biosynthesis class B)
- COQ3 (coenzyme Q3, methyltransferase)
- MYO19 (myosin XIX)
- TIMM10B (translocase of inner mitochondrial membrane 10B)
- AP1G2 (adaptor related protein complex 1 subunit gamma 2)
- GOT2 (glutamic-oxaloacetic transaminase 2)
- PMS2P5 (PMS1 homolog 2, mismatch repair system component pseudogene 5)
- CXCL6 (C-X-C motif chemokine ligand 6)
- SLC38A12 (solute carrier family 38 member 12)
- BBOF1 (basal body orientation factor 1)
- MGMT (O-6-methylguanine-DNA methyltransferase)
- DNASE1L1 (deoxyribonuclease 1 like 1)
- SOD3 (superoxide dismutase 3)
- PARG (poly(ADP-ribose) glycohydrolase)
- PTPRM (protein tyrosine phosphatase receptor type M)
- SLC35E3 (solute carrier family 35 member E3)
- UBE2NL (ubiquitin conjugating enzyme E2 N like (gene/pseudogene))
- TAF7 (TATA-box binding protein associated factor 7)
- KRT75 (keratin 75)
- PLCD1 (phospholipase C delta 1)
- ATF3 (activating transcription factor 3)
- GRPR (gastrin releasing peptide receptor)
- CEMIP2 (cell migration inducing hyaluronidase 2)
- ZNHIT2 (zinc finger HIT-type containing 2)
- RPP38 (ribonuclease P/MRP subunit p38)
- NT5E (5'-nucleotidase ecto)
- TICAM1 (TIR domain containing adaptor molecule 1)
- ASAP1-IT1 (ASAP1 intronic transcript 1)
- PLEKHO2 (pleckstrin homology domain containing O2)
- PSAT1 (phosphoserine aminotransferase 1)
- H4C11 (H4 clustered histone 11)
- C21orf91 (chromosome 21 open reading frame 91)
- FAM193B (family with sequence similarity 193 member B)
- ARID4A (AT-rich interaction domain 4A)
- FIP1L1 (factor interacting with PAPOLA and CPSF1)
- GSK3A (glycogen synthase kinase 3 alpha)
- ZNF32 (zinc finger protein 32)
- CD53 (CD53 molecule)
- INSIG2 (insulin induced gene 2)
- RNF122 (ring finger protein 122)
- MPP3 (MAGUK p55 scaffold protein 3)
- MYBBP1A (MYB binding protein 1a)
- SIPA1 (signal-induced proliferation-associated 1)
- DECR2 (2,4-dienoyl-CoA reductase 2)
- SLC25A15 (solute carrier family 25 member 15)
- MT1H (metallothionein 1H)
- SHROOM2 (shroom family member 2)
- OGFRL1 (opioid growth factor receptor like 1)
- CCNE1 (cyclin E1)
- PRSS16 (serine protease 16)
- DFFB (DNA fragmentation factor subunit beta)
- GPR12 (G protein-coupled receptor 12)
- IFNA17 (interferon alpha 17)
- DESI1 (desumoylating isopeptidase 1)
- LOC441453
- TSPAN32 (tetraspanin 32)
- LGMN (legumain)
- TMEM14A (transmembrane protein 14A)
- MANSC1 (MANSC domain containing 1)
- CCDC68 (coiled-coil domain containing 68)
- ANXA2P3 (annexin A2 pseudogene 3)
- GPR27 (G protein-coupled receptor 27)
- SEMA3A (semaphorin 3A)
- OR7E156P (olfactory receptor family 7 subfamily E member 156 pseudogene)
- GNB1L (G protein subunit beta 1 like)
- PTBP2 (polypyrimidine tract binding protein 2)
- CXCL1 (C-X-C motif chemokine ligand 1)
- DIXDC1 (DIX domain containing 1)
- TMEM53 (transmembrane protein 53)
- TAF5L (TATA-box binding protein associated factor 5 like)
- ADGRG6 (adhesion G protein-coupled receptor G6)
- ANKRD10 (ankyrin repeat domain 10)
- SRBD1 (S1 RNA binding domain 1)
- LOC728498
- RBBP5 (RB binding protein 5, histone lysine methyltransferase complex subunit)
- GTF3C4 (general transcription factor IIIC subunit 4)
